Organism: Homo sapiens
Source: Harmonizome dataset RummaGEO Gene Perturbation Signatures
Set type: gene perturbation
Association: gene-gene perturbation associations by differential expression of genes across RNA-seq samples from NCBI GEO
Measurement: gene expression by RNA-seq

Increased expression (423):
AARS1, ABCG1, ACSM3, ACTR1B, ACY1, ADGRE2, ADM2, AHCYL1, AK4, AKR1C3, ALDH1A3, ANK3, ANKRD22, ANXA1, APOBEC3G, APOL6, AQP3, AREG, ARHGAP18, ARHGEF19, ARID5B, ARL15, ARL5B, ARL6IP5, ASNS,
ASPH, ASS1, ATF3, ATF4, ATOSB, B2M, B4GALT5, BAMBI, BBC3, BBX, BCAS4, BCKDHA, BCL6, BDH2, BDKRB1, BDKRB2, BLACAT1, BLCAP, BLNK, BNIP3L, BST2, BTF3L4, BTG1, BTN3A1, C1QTNF7,
C5orf15, CAMK2D, CARS1, CBX4, CCDC159, CCDC69, CCND2, CCNG1, CCNG2, CCZ1B, CD164, CD47, CD82, CDC25B, CDPF1, CEACAM8, CELA3B, CERS6, CHAC1, CKMT1B, CNOT6, CNOT8, COL17A1, CORO2A, CPT1A,
CPT2, CREBRF, CSTA, CTDSP2, CTSB, CTSC, CTSH, CXADR, CXXC1, CYB5B, CYP3A5, DAND5, DDIT4, DDX60, DENND10, DHRS3, DLK1, DNASE1L1, DRC11L, DUSP6, ECH1, EDAR, EDEM1, EGFLAM, EGR1,
EHF, EIF1, EIF3D, EIF4A2, ERCC2, ERLIN2, ERRFI1, ETAA1, ETV5, FAM107B, FAM117B, FAM135A, FAM3C, FAT2, FBXL20, FNDC3A, FOXC1, FOXN3, FUT1, FXYD3, FZR1, GABARAP, GALM, GALNT12, GARS1,
GDF15, GJA1, GJB2, GJB5, GLRX, GLYAT, GMFB, GNG12, GOLGA6L9, GOLT1A, GPD1L, GPR153, GPRC5C, GPT2, GPX8, GRPEL2, GSN, GTPBP2, HAGHL, HBEGF, HCAR2, HEATR5A, HELZ2, HERC5, HERPUD1,
HEY1, HLA-A, HLA-F, HMCN1, HMGA2, HNRNPH2, HSD17B4, HSD17B8, HSH2D, IER3, IFI16, IFI27, IFI35, IFI44, IFI44L, IFI6, IFIH1, IFIT1, IFITM1, IFITM3, IGFL1, IGSF11, IRF9, IST1, ITGB8,
JDP2, KCNN2, KDM1B, KDM5B, KIFC2, KLF5, KLF9, KLHL24, KLHL8, KRT13, KRT23, KRT5, KRT6A, L3MBTL3, LANCL1, LDLR, LEMD1, LGALS3BP, LHPP, LITAF, LMBRD1, LOC102724023, LONP1, LPCAT3, LPCAT4,
LRATD2, LRRC8D, LTA4H, LYRM1, MAGED1, MALL, MARCHF9, MAT1A, MBTD1, MCTP2, MDM2, MEGF6, MEIS2, MIMS2, MIPEP, MMP12, MRPS10, MTHFD2, MUC3B, MXI1, NBDY, NBR1, NDFIP2, NDRG1, NECTIN1,
NECTIN4, NF1, NFAT5, NIPSNAP1, NKX3-2, NOL6, NPR1, NR1D1, NT5E, NUDT4, NXN, NYNRIN, OAS1, OAS2, OAS3, OLFM2, OLFML2A, OR51E2, OSCAR, OXR1, PADI2, PAIP2B, PAPSS1, PAQR5, PARP14,
PARP8, PARP9, PBX1, PCDH1, PCED1A, PCK2, PCMTD1, PDCD4, PDE1C, PDGFC, PDLIM5, PELI1, PERP, PEX19, PGGHG, PGK1, PGLYRP1, PGM1, PGM2L1, PGPEP1, PHGDH, PHLDA1, PLA2G4A, PLAT, PLPP6,
PLS1, PLSCR1, PNMA6A, PNRC1, PPM1H, PPP1CB, PPP1R15B, PPP1R2, PRAME, PRDM1, PRKACB, PRNP, PROCR, PRPS2, PRSS8, PSAT1, PSME1, PSPH, PTGS2, PTK7, PTP4A3, PTPN3, PUM1, PUM2, PURB,
RAB9A, RALGDS, RAP2C, RASSF3, RDH11, RNF11, RNF139, RNF141, RNF181, RNF43, RPS18, RPTN, RSBN1, RSL24D1, RTN4, RUNX2, RYK, S100A14, S100A4, SARS1, SC5D, SCAMP1, SCARB2, SCD, SCOC,
SELENOP, SEMA3A, SEMA3F, SERPING1, SESN2, SFXN3, SGK1, SH3BGRL, SH3BP2, SHFL, SIGMAR1, SINHCAF, SLC1A3, SLC22A11, SLC25A11, SLC25A36, SLC27A1, SLC2A1, SLC31A1, SLC38A1, SLC38A2, SLC39A10, SLC39A2, SLC50A1, SLC52A3,
SLC5A3, SLC7A1, SLC7A11, SLCO4A1, SLITRK3, SLPI, SMIM1, SMIM3, SNN, SNTB1, SORD, SOX4, SPATA13, SPRY1, SSBP2, SSTR2, STAT1, STAT2, STAT6, STC2, STOM, SUCLG1, SUMO1, SUN1, SUOX,
SYNGAP1, TAC4, TBC1D14, TBC1D20, TCAF1, TCF7L2, TENT2, TGFBR3, TGIF1, THAP5, TIRAP, TMC4, TMED7, TMEM126B, TMEM167A, TMEM254, TMEM40, TMEM68, TMPRSS4, TMPRSS7, TMT1A, TNFRSF19, TRIB3, TRIM38, TRIQK,
TSC22D1, TSPAN5, UBE2L6, UNC5B, UROS, USP46, VAT1, VEGFA, VPS4B, VSIG2, WDR59, WLS, XBP1, YEATS4, YOD1, YPEL5, ZBED2, ZFP82, ZKSCAN8, ZNF217, ZNF697, ZNG1F, ZNRF3

Decreased expression (402):
TUBB2A, PDCD5, MROH2A, RPL17-C18orf32, THBS1, GRWD1, PSMC3, TRIO, SLC44A2, CPPED1, PKP2, SOD1, CREBBP, HSPA1B, NUP153, TEAD4, FAM111B, HSP90AA1, GTSE1, SLC6A4, GPR75, NOL9, H1-0, FTL, PHF5A,
ELF4, YBX1, EIF4G2, POLR2J, NFYC, FOSL1, QRICH2, HSPH1, SERPINH1, MKI67, UBP1, TIMCC, SPTAN1, BAG3, IGF2BP1, ASXL3, CENPN, CGN, TJP2, PMM2, DNAJA1, NGRN, WDR5, CHORDC1, PRELID1,
MPZL1, SRSF1, RHOBTB3, USP1, CDCA3, TGM2, HNRNPAB, FJX1, ACIN1, ZWINT, NAP1L4, STT3A, ZC3H18, PCYT1A, CDCA2, HNRNPH1, ABHD4, ABCF1, DIAPH1, RPS27L, DNTTIP2, HMOX1, CENPO, PRDM4, NDST1,
PDRG1, NCAPD2, RPL23, UFD1, MYOF, HSPA8, CADPS2, E2F8, LANCL2, PRPF8, YWHAG, FLNB, SEC61A1, TNS3, DDX23, SPATS2L, RPL31, ADI1, EMC1, H3-3B, HNRNPU, NMT1, TTC27, PPIF, RCC1L,
NUP50, MARVELD3, SDC4, PPP3CA, AXIN2, NIFK, SRXN1, SUSD1, GOLGA3, GLI2, RRM2, TNS4, RIN3, TGFBRAP1, NF2, ETS1, KRT80, FEN1, CDC25A, CIP2A, RBM17, RRS1, YWHAH, KRTAP2-3, ZNF623,
SLC20A1, PDCD11, F3, NR2F2, HMGB2, ANXA3, MRPL51, AOC3, EZH2, IL27RA, RPL11, SIK2, ASB6, ZNF710, TRNP1, CHD4, OSGIN1, AKAP8, MT1X, RAB5IF, RABEPK, TRAM2, KRTAP3-1, TACR1, COL12A1,
CDV3, BRPF3, SELENOS, LASP1, STIP1, PIGG, CEP104, DPF2, TOP2A, FOXM1, UBAP2L, TUBA1C, NKAPD1, ANP32A, FTSJ3, KLHL18, SF1, ANKRD1, DNAJC7, TXNRD1, ADGRL2, PSG8, NACC2, NFE2L1, TOB2,
IL32, TPM1, ARMC5, DCTN5, REXO1, BMP4, SAFB, SDF4, PKNOX1, PSMC5, ACTG1, XRCC2, EP400, MAML1, CIMIP2A, SAMD1, GPSM2, IQGAP2, RNF6, CD276, CTNS, PCDHB16, CYREN, HDLBP, ZNF592,
AIFM2, KEAP1, WBP1L, MRM3, MSX1, USP36, CCNF, NUP98, LAMA4, NPLOC4, SH3BP4, URGCP, SH3RF2, KIF2C, U2AF1, SPOCK1, BCOR, TATDN2, CCND1, TPX2, TRIM44, ST3GAL1, PLCD3, TEDC2, ANLN,
DYNC1LI2, NUP188, POTEF, KDM2A, RALB, RRP1B, PHF19, ANXA5, RBM3, LAMC1, RASAL2, GOLGA6L2, GPATCH4, KLHL21, UBOX5, SACK1D, TENM3, RPL6, AARS2, SYNM, CENPF, NOP56, PDLIM1, BRD2, SRRT,
CAVIN1, PIMREG, B4GALNT1, PLK1, NPC2, CWC25, CHD3, RAB35, SERPINB2, PRPF3, CDK11B, ZNF574, CLU, APBB2, TEX261, PCSK6, PSMG3, HNRNPM, MCM4, TSR1, CLSPN, KIFC1, AKAP12, LRRK1, DGKD,
PSMD4, SQSTM1, NFKB1, FAIM2, MAGEA1, MYBL2, TRIM16, NCOA2, VAV2, KPNB1, ANKLE2, POLE4, HMGN2, SRSF7, DUSP4, PKM, ZDHHC7, NDUFA1, KIF18B, GCLM, TET3, MARCHF4, MGLL, IP6K1, TGOLN2,
TACC3, KIF23, RASSF2, ZMIZ2, COTL1, PSMB7, DDX42, LRRC8A, DNAJC5, DNAJC9, TNFAIP3, C12orf75, CSRNP1, TYMS, DPP9, PRDX1, SMAD6, HSP90AB1, EIF4H, MTCL2, CDCA5, NME2, TRMT61A, MMP9, PHRF1,
FKBP4, CLN6, CRKL, ELFN2, KRT18, UBE2C, DCLK1, PRC1, TRMU, MMP1, PXDN, CDC20, WDR76, DYNLL1, PSMB2, VANGL1, BICD2, NCOA5, SAFB2, CLIP4, PLCXD1, LAMB3, SLC25A21, TMEM214, NPIPB3,
NUP214, KLK6, SLC27A2, RNF10, SLC2A3, H2AX, WDR62, PCNT, DCTD, TICRR, HASPIN, FTH1, GAPDH, PEA15, THRAP3, KPNA2, TOP3A, PSMB6, FAM219A, RANBP1, R3HCC1, TIMM10, RAB3B, RBM14-RBM4, UBFD1,
IQCJ-SCHIP1, PLXND1, CAV1, PSMD2, UBTF, TMEM109, GPRC5A, HSPB8, ATF5, AATF, PTTG1IP, PSMD9, EIF5, ILF2, FLNA, PPP2CB, LAMC2, GZMB, AGPAT5, NFKB2, FBXW10B, ANXA2, ZNF202, NRBP1, SPAG5,
TENT4A, EIF5AL1

Gene set: GSE193993_5_v_2_sstr2_human
mkn74 con strain homo sapiens control gastric cancer cell line vs mkn74 strain homo sapiens sstr2 overexpression gastric cancer cell line (RummaGEO, )
Study: GSE193993
Link: https://rummageo.com/term-search?q=GSE193993
